Gene list: trifluoperazine-4448
Species: Homo sapiens
Database: Harmonizome dataset CMAP Signatures of Differentially Expressed Genes for Small Molecules
Set type: small molecule perturbation
Association: gene-small molecule associations by differential expression of gene following small molecule perturbation
Measurement: gene expression by microarray

Increased expression (99):
- ACKR5 (atypical chemokine receptor 5)
- ACTN2 (actinin alpha 2)
- AMIGO2 (adhesion molecule with Ig like domain 2)
- AP4E1 (adaptor related protein complex 4 subunit epsilon 1)
- ARC (activity regulated cytoskeleton associated protein)
- ATF3 (activating transcription factor 3)
- ATG10 (autophagy related 10)
- CA5B (carbonic anhydrase 5B)
- CACNA2D1 (calcium voltage-gated channel auxiliary subunit alpha2delta 1)
- CAMK4 (calcium/calmodulin dependent protein kinase IV)
- CARTPT (CART prepropeptide)
- CBS (cystathionine beta-synthase)
- CCNG2 (cyclin G2)
- CCNP (cyclin P)
- CDKN1A (cyclin dependent kinase inhibitor 1A)
- CDKN1C (cyclin dependent kinase inhibitor 1C)
- CDKN2B (cyclin dependent kinase inhibitor 2B)
- CDON (cell adhesion associated, oncogene regulated)
- CHAC1 (ChaC glutathione specific gamma-glutamylcyclotransferase 1)
- CLSTN3 (calsyntenin 3)
- CSPG4 (chondroitin sulfate proteoglycan 4)
- CTSS (cathepsin S)
- CXCL3 (C-X-C motif chemokine ligand 3)
- DCAF1 (DDB1 and CUL4 associated factor 1)
- DDIT3 (DNA damage inducible transcript 3)
- DDIT4 (DNA damage inducible transcript 4)
- DEPP1 (DEPP autophagy regulator 1)
- DGCR5 (DiGeorge syndrome critical region gene 5)
- DGKE (diacylglycerol kinase epsilon)
- DHRS9 (dehydrogenase/reductase 9)
- DNAJB9 (DnaJ heat shock protein family (Hsp40) member B9)
- DSC2 (desmocollin 2)
- DUSP1 (dual specificity phosphatase 1)
- EFNA5 (ephrin A5)
- EPHA5 (EPH receptor A5)
- ESR2 (estrogen receptor 2)
- FNDC11 (fibronectin type III domain containing 11)
- GK (glycerol kinase)
- HERPUD1 (homocysteine inducible ER protein with ubiquitin like domain 1)
- HMOX1 (heme oxygenase 1)
- HSPA6 (heat shock protein family A (Hsp70) member 6)
- IGHMBP2 (immunoglobulin mu DNA binding protein 2)
- IL15 (interleukin 15)
- IL24 (interleukin 24)
- IL6 (interleukin 6)
- IL6ST (interleukin 6 cytokine family signal transducer)
- INSIG1 (insulin induced gene 1)
- ITGA2 (integrin subunit alpha 2)
- JUND (JunD proto-oncogene, AP-1 transcription factor subunit)
- KCNH2 (potassium voltage-gated channel subfamily H member 2)
- KLF13 (KLF transcription factor 13)
- KLHL24 (kelch like family member 24)
- KLK8 (kallikrein related peptidase 8)
- KRT16 (keratin 16)
- KRT34 (keratin 34)
- LAMP1 (lysosome associated membrane protein 1)
- LEF1 (lymphoid enhancer binding factor 1)
- LILRB2 (leukocyte immunoglobulin like receptor B2)
- MAP3K13 (mitogen-activated protein kinase kinase kinase 13)
- MAP7D3 (MAP7 domain containing 3)
- MEGF9 (multiple EGF like domains 9)
- MIER2 (MIER family member 2)
- MLLT3 (MLLT3 super elongation complex subunit)
- MMP10 (matrix metallopeptidase 10)
- MT1HL1 (metallothionein 1H like 1)
- NCAPH2 (non-SMC condensin II complex subunit H2)
- NEAT1 (nuclear paraspeckle assembly transcript 1)
- NPHS2 (NPHS2 stomatin family member, podocin)
- NSD3 (nuclear receptor binding SET domain protein 3)
- NUPR1 (nuclear protein 1, transcriptional regulator)
- PDE6B (phosphodiesterase 6B)
- PGGHG (protein-glucosylgalactosylhydroxylysine glucosidase)
- POU6F2 (POU class 6 homeobox 2)
- PPARD (peroxisome proliferator activated receptor delta)
- PPP1R15A (protein phosphatase 1 regulatory subunit 15A)
- PRDM1 (PR/SET domain 1)
- PRDM14 (PR/SET domain 14)
- PRKG1 (protein kinase cGMP-dependent 1)
- PTGS2 (prostaglandin-endoperoxide synthase 2)
- PTPRR (protein tyrosine phosphatase receptor type R)
- RAB30 (RAB30, member RAS oncogene family)
- RGR (retinal G protein coupled receptor)
- RGS4 (regulator of G protein signaling 4)
- RND1 (Rho family GTPase 1)
- S100P (S100 calcium binding protein P)
- SAMD4A (sterile alpha motif domain containing 4A)
- SGCD (sarcoglycan delta)
- SIX3 (SIX homeobox 3)
- SLC2A11 (solute carrier family 2 member 11)
- SLC5A2 (solute carrier family 5 member 2)
- SQSTM1 (sequestosome 1)
- TNFAIP3 (TNF alpha induced protein 3)
- TNFSF15 (TNF superfamily member 15)
- TP53I11 (tumor protein p53 inducible protein 11)
- TPM1 (tropomyosin 1)
- TRIB3 (tribbles pseudokinase 3)
- TSC2 (TSC complex subunit 2)
- ZNF343 (zinc finger protein 343)
- ZSCAN18 (zinc finger and SCAN domain containing 18)

Decreased expression (97):
WDR25, SIRAL2, EFNB1, ZSCAN31, HSF2BP, CFAP45, CSF1R, ZNF219, KCTD17, OGDHL, DTL, ZNF76, LOC730101, UNG, HERC5, SMO, TRAPPC13, ZNF702P, PIN1P1, H2AC18, GPRASP1, ZNF747, CWF19L1, MBTPS2, GLB1L2,
TUBA4B, ASAP1-IT1, EPN3, PLA1A, P2RY6, TFAP4, PADI1, C9orf40, TSNAXIP1, BDH1, CEP295, UGT8, IQSEC2, BMPR1B, GTF2A1, MUC3A, MGP, TAF15, CA5BP1, ZNF639, CD82, NDP, NOL6, CHRNB1, CLUHP3,
PSMB9, LMNB1, SLC16A10, YOD1, HOXB2, FAAP24, FKBP5, ZNF10, CEBPA, IL12RB1, SERGEF, CNTN1, ORC1, LRRC61, GTF2H2B, SULT2B1, CUL9, INO80D, CD68, MGC12488, PER3, IL1RAPL2, SLC5A5, IRF2BP1, EDAR,
CCDC85C, ZNF286A, LIME1, SLC46A3, INPP5J, GPNMB, PACC1, CPNE7, ZNF492, DBF4B, GNG3, SLC66A1, SCAF4, KIFC3, MPP3, YY2, SNRPN, NTSR1, VGF, CCDC106, CNTNAP3B, ZNF253
